Organism: Homo sapiens
Source: Enrichr library L1000 Kinase and GPCR Perturbations
Set type: genes differentially expressed after knockdown, knockout, mutation or overexpression of the named gene
Resource: https://clue.io/

Up-regulated or higher (300):
DIPK2B, ST6GALNAC2, CHRNA4, PRPF40A, LOC100170939, PTTG2, SARDH, NR2C2, PCDHGB6, PKD1L1-AS1, TAF7L, CDADC1, PDCD1, FICD, MGC4859, BTF3P11, USH2A, PURG, TEX13A, FCAR, HSPA9, ANKRD34C, ITGB1, RAB9BP1, TNFSF18,
EEA1, SLC19A4P, PTH, SPAM1, IREB2, ATP11B, ATP6V1F, ADRA1B, LOC100130741, FBXW10B, IFNA5, ITFG2, ACTL7B, LIN37, ECI1, PMS2P4, PACS1, APOBR, CHRNA10, TEF, C5AR2, SLC25A21, ALX4, MMP8, LILRP2,
SRY, CHAT, KDELR3, KIAA0319, RASAL2, LPAR2, HTR7, LOC100287590, FXR1, OR7A17, KCNH4, BRSK2, PTH2R, SAA3P, HCRTR1, MTMR8, ST8SIA3, ZXDB, CDH13, FSHR, RXFP3, TAS2R9, ANP32CP, HECW1, MLLT1,
CNOT4, OSBPL1A, PLA2R1, LRRC1, RBM34, ASB4, FGF20, LAP3, TRPC5, CR1, TEX13B, PEX6, KIF25-AS1, SNAPC4, SREK1, NAB2, KIAA0408, LOC441204, PDC, GRIK1, LINC00588, DPY19L2P2, PADI4, GLRA3, MAGEB1,
PPARA, POU1F1, PRX, IRF4, MGAT4C, ZNF205-AS1, ASB8, FAM66D, SPOCK3, TMPRSS5, CRACDL, GPR85, ZBTB39, MGMT, KCNA10, FAM13C, LOC145678, TAS2R14, NPEPL1, CDX4, FLT4, PCDHA2, PKD2L2, CACNA2D1, TRIM25,
WNT8B, NOL10, POM121L2, TAF1B, PTPRB, HOXD12, TIGD6, H3C1, ZNF214, PHAF1, KRT8, ARSD, ZBTB22, OR7E24, SIVA1, CABP2, ZNF407, SERGEF, BLZF1, OPRK1, MAP1LC3C, ZNF219, PRODH2, LPAR4, PLCB1,
MINDY2, ZNF334, MAPK8IP2, RGR, RAB6A, CEND1, EXOSC1, TBC1D30, ZNF701, FANCE, RAD1, CRHR1, SPATA1, GATB, THNSL1, IGH, KIR3DX1, GRAP2, MUSK, CTSL, ZNF571, ATP5PF, MT3, THAP9, AP3B2,
CCAR2, NECAB3, DDX4, FCGR1A, IQSEC2, KIF1C, ACSL6, ADRA1A, TBR1, PI4K2A, SNCB, HCN4, PDE6C, H4C6, CRELD1, EPHA3, PRAMEF12, PDE6G, PSMA5, BCKDK, TLX2, WRNIP1, NPBWR2, SIRT5, FBXO4,
EPO, ANKRD1, KCNH6, NR2E3, MRNIP, OR7E87P, THPO, TTC22, NR5A1, ATRNL1, MYH4, GLI2, CCDC121, RAB3GAP2, TRMT9B, COPG2IT1, BRDT, INVS, DALRD3, PLCB2, PNPLA4, MC3R, RPE65, ZNF236, RNF17,
CCT8L2, C8G, ST8SIA5, MYF5, VN1R1, GTPBP10, RARS2, MYL3, KDM4D, GPR50, BPNT1, ZNF355P, TRIM29, PDE7B, TMEM258, ZER1, RBBP9, GSC2, ZPR1P1, MGAT3, OPN1SW, FRMPD1, ELOA2, PPP1R37, ATXN3L,
PRDM9, OR3A2, IL27RA, LOC79999, SLC35F5, ZFP69B, EMSY, TNP2, AVPR1A, VPS9D1, TCP10L, FGR, HIKESHI, MAP4K3, ZNF440, GRM2, CTAG2, CATR1, CAMK1, UBR2, CRISP2, AMZ2, H4C13, CASP10, ADAM3A,
OCM2, IMPG2, POU6F2, CALCOCO1, CCPG1, SLAMF7, ALX3, JPH3, KCTD17, CYLC1, GTF2A1, EIF2AK1, FRMPD4, GNRHR, PRLR, LRIT1, LINC00328, CHRNB4, PDIA2, SMG7-AS1, GFM1, NFKBIE, TUB, ZNF204P, DKFZP434C153

Down-regulated or lower (300):
ABCB8, ABCG4, ACAD8, ACHE, ACTN1, ADAMTS3, ADGRE5, ADH5, ADM2, ADPRH, ALDH4A1, ALG12, ALKBH1, ALKBH4, AMIGO2, AMOTL2, ANXA1, ANXA4, AOAH, APLP2, APOL1, APPL1, ARHGEF5, ARR3, ASB1,
ASPH, ASPSCR1, ATG10, ATP1B1, AVL9, B4GALT2, B4GALT4, BARD1, BATF3, BCKDHB, BORCS6, BRF2, C1orf50, C2orf42, CACNB3, CACNG1, CADPS, CALB2, CARD10, CASP8, CAV1, CBLB, CCDC9, CCN2, CD24,
CD44, CDC25B, CDR2L, CENPA, CEP85, CHST4, CLASP2, CMAS, CNKSR1, CNOT1, CNOT9, COL4A1, COTL1, CTPS2, CUTC, CX3CR1, CYBC1, DBI, DCPS, DECR2, DGUOK, DIAPH2, DKC1, DNAJC24, DOK4,
DPY19L1, DPYSL2, DPYSL4, DTX4, DUSP3, EFNA5, EIF4G2, ELF2, ELK1, EMP2, ERCC6L, FANCC, FGF17, FKTN, FLOT2, FOXM1, FPGS, GALNT14, GDF15, GDF2, GEM, GGA3, GHR, GLI1, GLS2,
GMEB1, GNA12, GNAS, GPC5, GPKOW, GTF2E1, GUCY1A2, HDAC3, HGFAC, HIC1, HIF1AN, HKDC1, HLA-DMA, HMGXB4, HNF1B, HOXB7, HRH1, HSP90AA1, HSPB1, IDI2-AS1, IFNAR2, INTS7, IQCB1, ITPKC, KCNAB3,
KCNC2, KDM1A, KDM4A, KDM5D, KIFC3, KLHDC4, KPNA2, KRR1, KRT81, KSR1, LDLR, LGALS4, LIG3, LIMK1, LINC01711, LINC02249, LMO1, LOC730227, LOXL2, LPAR1, LRRC20, LRRC31, LSM12, LSM5, LYPLA2,
MACROH2A2, MAD2L1, MAP3K9, MAPKAP1, MID1, MOSPD2, MRPS34, MTNR1B, MTRR, MVB12B, MYC, MYOF, MYOG, N4BP2L1, N4BP2L2-IT2, NAA16, NCOR1, NEK2, NFIC, NIPBL, NIT2, NOC4L, NT5E, NT5M, NUBP2,
NUCLEOLIN, OGFOD1, OLA1, OPA1, OR10C1, OR3A3, OSBPL10, OSBPL3, OTUD3, PAICS, PARD3, PCCA, PCLAF, PCNX2, PDIA6, PGPEP1, PGRMC1, PHF8, PLCH1, PLEKHA1, PNMA2, POLDIP2, POLE, POMGNT1, POU2F1,
POU5F1B, PPP1R7, PPP6R3, PRKAB1, PRKCSH, PRSS23, PRSS3, PSMB5, PSMB6, PSMD11, PTPA, PUM3, PXDN, PYCR3, PZP, R3HDM4, RAB1B, RANGAP1, RASA1, RBM19, RBMX2, RLIG1, RPL41, RPS4Y1, S100A3,
SAP30L-AS1, SART3, SCCPDH, SCTR, SDAD1, SELP, SEPTIN2, SEPTIN9, SETD1A, SF3B2, SF3B3, SH2B1, SLC22A1, SLC25A1, SLC25A23, SLC25A40, SLC35F2, SLC35F6, SLC37A4, SLC39A1, SLC3A1, SMAD6, SMPDL3B, SMURF1, SNX17,
SNX29, SP140L, SRSF7, SSB, STAG2, STK25, STOML2, STRA6, TADA2A, TAF9B, TARBP2, TCF12, TCF15, TCF25, TGFBI, TMOD3, TMPO, TNFRSF10B, TNFRSF1A, TNK1, TNPO3, TOP2A, TRBC2, TSC22D4, TSPAN12,
TTF1, TYRO3, U2AF2, UBE4B, UBL4A, UBOX5, URB2, URM1, USH1C, USP6NL, UTP14A, UTP20, VAPB, VRK3, XPO4, XPO6, XYLT2, ZBTB24, ZBTB7A, ZMAT4, ZNF280A, ZNF324, ZNF385D, ZNF8, ZWINT

Gene set: RAF1 knockdown 96h A549
